BRD-K40175214_torin-1_HEPG2_24_h_10_um
Homo sapiens, Harmonizome dataset LINCS L1000 CMAP Signatures of Differentially Expressed Genes for Small Molecules

Set type: small molecule perturbation
Association: gene-small molecule associations by differential expression of gene following small molecule perturbation
Measurement: gene expression by L1000 assay

Increased expression (92):
- EIF3D (eukaryotic translation initiation factor 3 subunit D)
- SNHG32 (small nucleolar RNA host gene 32)
- NT5E (5'-nucleotidase ecto)
- PKN1 (protein kinase N1)
- IDS (iduronate 2-sulfatase)
- TMC5 (transmembrane channel like 5)
- GADD45A (growth arrest and DNA damage inducible alpha)
- TPP1 (tripeptidyl peptidase 1)
- ADGRG6 (adhesion G protein-coupled receptor G6)
- ENO2 (enolase 2)
- PRAME (PRAME nuclear receptor transcriptional regulator)
- ATF4 (activating transcription factor 4)
- ATP8A1 (ATPase phospholipid transporting 8A1)
- ITGA6 (integrin subunit alpha 6)
- APOD (apolipoprotein D)
- GABARAPL1 (GABA type A receptor associated protein like 1)
- VAT1 (vesicle amine transport 1)
- PXDC1 (PX domain containing 1)
- KLHL24 (kelch like family member 24)
- STX1A (syntaxin 1A)
- NEDD4L (NEDD4 like E3 ubiquitin protein ligase)
- COL9A2 (collagen type IX alpha 2 chain)
- MVP (major vault protein)
- PIK3IP1 (phosphoinositide-3-kinase interacting protein 1)
- FNTA (farnesyltransferase, CAAX box, subunit alpha)
- FHL2 (four and a half LIM domains 2)
- GADD45B (growth arrest and DNA damage inducible beta)
- PKD1P1 (polycystin 1, transient receptor potential channel interacting pseudogene 1)
- CSGALNACT1 (chondroitin sulfate N-acetylgalactosaminyltransferase 1)
- GOLGA8A (golgin A8 family member A)
- GPX3 (glutathione peroxidase 3)
- ITGB5 (integrin subunit beta 5)
- MIA (MIA SH3 domain containing)
- PLCB4 (phospholipase C beta 4)
- ANKRD28 (ankyrin repeat domain 28)
- SATB1 (SATB homeobox 1)
- DST (dystonin)
- ERBB3 (erb-b2 receptor tyrosine kinase 3)
- RAP1GAP (RAP1 GTPase activating protein)
- FXR1 (FMR1 autosomal homolog 1)
- GAB2 (GRB2 associated binding protein 2)
- PROM1 (prominin 1)
- AFF1 (ALF transcription elongation factor 1)
- UBXN7 (UBX domain protein 7)
- UFM1 (ubiquitin fold modifier 1)
- IGFBP3 (insulin like growth factor binding protein 3)
- ADRB2 (adrenoceptor beta 2)
- TMPRSS3 (transmembrane serine protease 3)
- NUPR1 (nuclear protein 1, transcriptional regulator)
- TPM1 (tropomyosin 1)
- TGFBR2 (transforming growth factor beta receptor 2)
- ST3GAL5 (ST3 beta-galactoside alpha-2,3-sialyltransferase 5)
- SMAD3 (SMAD family member 3)
- LPIN1 (lipin 1)
- CD55 (CD55 molecule (Cromer blood group))
- RIOK3 (RIO kinase 3)
- SYNGR3 (synaptogyrin 3)
- PLEKHB1 (pleckstrin homology domain containing B1)
- GBP2 (guanylate binding protein 2)
- IGFBP1 (insulin like growth factor binding protein 1)
- TNFRSF21 (TNF receptor superfamily member 21)
- ADGRE5 (adhesion G protein-coupled receptor E5)
- DNAJC6 (DnaJ heat shock protein family (Hsp40) member C6)
- TFF1 (trefoil factor 1)
- SPTBN1 (spectrin beta, non-erythrocytic 1)
- MGLL (monoglyceride lipase)
- VDAC1 (voltage dependent anion channel 1)
- MAF (MAF bZIP transcription factor)
- SOX9 (SRY-box transcription factor 9)
- NPC1 (NPC intracellular cholesterol transporter 1)
- F2RL1 (F2R like trypsin receptor 1)
- EPCAM (epithelial cell adhesion molecule)
- GABRP (gamma-aminobutyric acid type A receptor subunit pi)
- MMP7 (matrix metallopeptidase 7)
- CTTN (cortactin)
- MAP1B (microtubule associated protein 1B)
- COL9A3 (collagen type IX alpha 3 chain)
- POLR1D (RNA polymerase I and III subunit D)
- ABCG1 (ATP binding cassette subfamily G member 1)
- 1060P11.3
- FAM50A (family with sequence similarity 50 member A)
- CHI3L1 (chitinase 3 like 1)
- PLLP (plasmolipin)
- ATXN1 (ataxin 1)
- GAGE3
- RB1CC1 (RB1 inducible coiled-coil 1)
- CDK19 (cyclin dependent kinase 19)
- MTUS1 (microtubule associated scaffold protein 1)
- SOX10 (SRY-box transcription factor 10)
- RRAGD (Ras related GTP binding D)
- FA2H (fatty acid 2-hydroxylase)
- LAPTM5 (lysosomal protein transmembrane 5)

Decreased expression (125):
ADD3 ADI1 ADIRF ALDH3A2 ANPEP AQP3 ATAD2 AZGP1 B3GNT1 BASP1 BEX3 BIRC5 C1S C7 CA2 CADM1 CALML3 CASP1 CASP7 CAV1 CCNA2 CD93 CDC6 CDH2 CDK1
CFB CFI CHEK2 CLIC3 CLU COL1A1 COL1A2 COL3A1 COL5A2 COL6A3 CPVL CSTA CXCL12 CYB5A DCN DDIT4 DDX3Y EFEMP1 EIF1AY EZH2 FEN1 FSTL1 GINS1 GINS2 GJA1
GNG11 H2AX HAT1 HERC6 HILPDA HLA-DQB1 HMOX1 IFI44 IFI44L IFIT1 IFITM1 IFITM2 IFITM3 IGFBP5 KRT14 KRT17 KRT5 KRT6A LIG1 LMNB1 LRRC17 LSM6 LYPD1 MAD2L1 MCAM
MCM5 MCM6 MEIS2 MSMO1 MYCBP MYLK NAT1 NPY1R NR2F1 NREP OASL P3H2 PBX1 PI3 PKP1 PNP POLA2 PRDX2 PTTG1 PTX3 RAD51C RNASEH2A RRM1 RRM2 RSAD2
S100A2 S100A7 S100A9 SERPINA6 SIVA1 SKP2 SLPI SPARCL1 TAGLN TBC1D9 TFDP1 TK1 TMEM47 TMPO TOP2A TOX TSPAN13 TTN TUBA4A TUBB2A UBE2C UGDH VCAM1 WNT5A ZWINT
